Organism: Homo sapiens
Source: Enrichr library L1000 Kinase and GPCR Perturbations
Set type: genes differentially expressed after knockdown, knockout, mutation or overexpression of the named gene
Resource: https://clue.io/

Up-regulated or higher (300):
IL1RAPL1, DLG2, FOLH1, PGM1, ABCA7, RHBDF1, DNAH6, BEGAIN, LARP7, NSUN5, VAMP8, CHRM5, ARSD, AP1G1, NUP155, ELF3, CCNB1IP1, TAS2R14, PDZD7, ANKRD36, CALCOCO2, GAD2, TCF4, SBSPON, ZNF345,
WIPF2, PREPL, KCNK5, ATP2B3, KLKB1, HLA-DPA1, TMEM238L, MON2, CSTPP1, EPM2A, MAPK3, PRKCB, FIG4, BTRC, TULP4, RO60, ACE2, ZNF155, LINC03124, SLCO1A2, ARNT, GTSE1, HCP5, ZFP64, PDE6A,
NEDD4L, CDKN2A, RAB35, PLXNB3, LAP3, PIK3IP1, RPAIN, NUDCD3, KRT24, OCEL1, EIF5B, RCVRN, MADCAM1, HOXC13, AGO3, PTPRT, RUSC1, HCG4, ACAN, ASF1A, FGFR4, C1orf21, LINC01587, HPF1, FRAT1,
BRS3, R3HDM1, B9D2, KLHL24, DCAF16, NTSR1, ITPK1, SLC30A4, POLR2A, MEAK7, FAM149A, SPINT2, LPIN1, ADRA1A, PDE4D, LAIR2, CAPNS1, IBA57, SLC35A3, RAP1GAP, TTTY15, MECP2, GJA9, NEK1, RFX3,
ELSPBP1, MGC12488, AAK1, NIPSNAP3B, DKFZP434C153, ZNF337, LOC100093698, MAPK9, RNF2, PHEX, DBT, DLGAP2, ZNF280B, PEX26, TOB2, AGPAT4, CLDN16, PPCDC, FAM20B, RIPPLY3, LOC647070, GOLPH3L, KMO, PDE1B, ERN2,
PLXND1, TUBGCP4, G3BP1, SYNPO2L, GRM5, ALAS1, TUBB4A, CTBP1, RALGDS, GDF9, SPR, RAD50, KLHL9, CIITA, PRX, GPR37, CYP2A6, MNT, PIN4, TXNIP, DISC1, RUFY2, TRPM3, IFIT3, PGAM1,
ERCC1, DIABLO, ZNF493, CCDC7, XPNPEP3, LOC729164, AKAP6, MLLT10, RPRD2, GP9, ZCCHC14, RGS5, ARL3, IGHA1, CANT1, COL4A3, HNRNPA1, NECTIN1, ZBTB44, KMT2A, ADI1, ELK1, XYLT2, EDA, TNFRSF11B,
PSG7, TRIB3, MAGEB4, NUCLEOLIN, MADD, FAM174B, ERC2-IT1, COPB2, KRTAP1-3, HARS2, LSM7, SLC10A2, ETFB, ZFTA, FAM182A, MGA, HYAL3, FAAP24, KEAP1, ZBED4, CCDC92, BORCS8, SERPINA3, NSMF, ZNF224,
TELO2, GPR162, MAST4, HMGXB4, ZNF529, NLGN4Y, H3C6, TCF20, CYP46A1, HSD17B2, ULK2, CDK13, FAM13C, NME7, RAB11FIP3, PRMT2IP, RIMS1, PGCKA1, JAK3, DNAJA4, KLF17P1, THAP9, LRRC23, KLF3, NAP1L4,
CCNA1, CCDC33, EAF2, OR11A1, KHSRP, MYT1L, DCLK1, PSMB9, CFAP45, WNT6, WDFY3, ABHD2, PDGFA, USP22, VPS13C, IL12A, GIP, METTL2B, ECHS1, VAX2, HOXD9, ARHGAP22, AGK, NPY6RP, ERICH1,
ESRRG, SORBS2, TEFM, KCMF1, MRPL19, ENOX1, ENTREP2, AGBL2, RGS12, PMPCB, GNB5, VPS35, FOXP3, CNTN5, BZW2, SLC25A30, POU4F2, IFT56, UNC5B, MEF2C, NFIC, TDRKH, SEC14L3, RRP8, ZNF225,
LARP6, HOXD1, CDK19, MICALL1, CAPN11, NAA80, FOXJ2, UGDH, PRDM9, YJU2, ADH7, AMBP, PAIP2B, RARB, MT3, SPINT1, DENND5A, PTPRU, FOXO3, MET, LAMA1, OR10H2, BLCAP, RCAN2, TFAP4

Down-regulated or lower (300):
MAPRE2, ATP10B, LOC100129648, RPL7, SETD1A, SH2D3A, GGCX, LOC440792, TG, NPAS1, PCBP1, BAG5, EFCAB14, PAPSS2, NUP88, TMX2, CDX1, SETD2, SUMO2, TEX13A, BUD31, ODAD2, PLCB2, RPS2, SLC9A8,
ARMH3, PYY, RBM12, SIRT3, DDX24, SLC4A4, FCRL2, HCRTR1, CDKL5, NUDT6, MAP3K2, GFOD2, SPAG7, PRDM16, PCSK7, LMTK2, PARN, NME6, MRPS16, POM121L9P, DHX34, APOC4, ITSN1, RPL7A, PARG,
DSCC1, ARRB1, ADCY10, MRM2, CATR1, H2AC16, SCN5A, BBS7, TRAPPC3, NRF1, RPS23, CAMK4, DHX57, NPBWR2, ZBTB17, KXD1, SLC66A1, SRR, EPB41, DGKQ, H2AX, TP53TG1, FSHR, COL8A1, COL5A1,
CLDN14, PUF60, DDX19A, AGTR1, TECR, CCL16, KPLCE, NAT2, EPB41L2, TNP2, ADAM20, EPHX3, FKBP1B, TONSL, RS1, TYW1, SLC4A10, KCNQ1DN, RAD51B, HROB, SYCE1L, HGFAC, SFRP1, DLX6, RPL31,
EIF3K, ATF2, ITGAE, SLC20A2, TRIM15, KLHL7, RGR, CYB561D2, ZNF174, INPP5D, PAXIP1, GPATCH1, AEN, KCNH4, RECQL5, COL4A1, ZBTB7B, PFDN1, SPATA31C2, P2RX4, FIRRM, PSMF1, SMAD6, EVA1B, NTN3,
B3GALT4, UTP14A, CCDC106, GRPR, GSC2, HBS1L, DAPK2, KIR2DS1, NOVA1, MTMR12, RBMS2, LMAN2L, TRAIP, CPLX2, ZG16, SLC8B1, EPB41L1, ZSCAN12, H1-4, PAXBP1, CELF1, GTF3C4, LOC100134713, FOXI1, GINS2,
SCNN1D, CLCNKB, MLL4, SLC16A8, TYR, KHNYN, NADK, KLK15, LYRM2, TSR3, IRGC, IGHG1, NUCB2, TAS2R13, TPST2, ATOSB, SUPT7L, ACTR1B, DOCK3, LTA4H, GAPDHS, IPO8, STXBP6, RRP15, VTN,
GH2, H3C1, SRI, BIRC5, COG2, KIR3DX1, KIR2DS5, PAH, CYLC1, ABI2, SCN7A, N4BP3, TXNDC9, MORC1, RPL17, EML4, KREMEN2, DUS2, MTERF4, ZNF324B, GART, FLT4, ZNF202, IGLV3-19, LUZP4,
GARNL3, MAU2, WDR59, RBM42, NCBP1, DNMT1, OCLM, SCRT1, PTPN21, ARF1, SCLY, EGR1, ENTPD2, TAAR3P, TGFA, LRIT1, SLC18A1, MEGF8, LOC400084, TMEM208, GNAQ, COX7A2L, B4GALT6, NUP107, ITGB5,
LOC254896, RPS3A, PLA2G1B, TTC22, TEDC2, KRT83, MKS1, MICU1, MVK, EXOSC8, RPS28, MRPS11, GP2, CCNL2, LOC389906, KIF15, MRTO4, SMURF1, RBBP9, CD53, BMPR1A, TECPR2, RWDD2B, CNIH4, CTSF,
CASKIN2, CFAP68, MTFR1, DPYSL4, TIMELESS, SLC7A5, PEX14, WSCD1, ADAM3A, CYP2C8, IQCK, PLLP, KCNA4, ALOXE3, VAC14, MRPL20, ANKRD7, SGPP1, CDC45, FAM168A, ZNF516, AMELY, PLAA, GRIN2D, RHO,
RARA, SFI1, TNFRSF17, PCDHGA11, MTHFR, N4BP2L1, BLOC1S1, RPIA, ZMYM6, DNAJC11, MAFK, KRT20, OPRD1, ZNF74, SPRY1, PSMC5, DUX1, SLC12A4, CEP170, PLD1, RPS24, APOC2, SPICE1, C7, CA10

Set: GPR82 knockdown 96h PC3
